Perturbed factor: TAL1 (DataSet_01_40)
Species: Homo sapiens
Database: KnockTF
Method: differential expression after knockdown or knockout of a transcription factor or cofactor; direction is not given

Most changed genes, in the source's order (500):
NFKBIA, CHRNA6, TNFAIP3, ASS1, JUN, BIRC3, ARRDC3, PPP1R15A, DUSP10, CXCL10, PLEK, CCR9, TXNIP, MFAP4, IFI44, STC2, NR1D1, RELB, SERPINE2, BHLHE40, TP53INP1, VLDLR, ABHD4, KLHL24, H2BC14,
GNAO1, BTG1, GATA3, GPT2, ACTG2, RND1, NFKB2, TRAF4, DDIT3, TSHR, PLCL1, SLC7A11, ATF5, CLK4, H2AC15, SPNS3, TAGAP, SLC2A3, CLK1, IER3, IFIT3, TRAK2, TM6SF1, ALAS1, IFIT2,
CD226, ARRDC4, GAB2, SGK1, CSTA, PDE3B, CHTF8, HLA-B, RFX8, OPTN, HLA-A, RTN4IP1, CD70, VEGFA, SYK, SNHG12, CD48, TIFA, GABARAPL1, NR1D2, UCP1, IKZF3, RHBDD2, PIGW, SMOX,
SAT1, SNORD59A, HLA-E, PMAIP1, BCL6, JAKMIP1, CD69, RAG2, SLC43A1, NCOA5, RAB3GAP1, POLR1B, NSUN2, ERP27, EIF5, SLC6A6, STARD7, ICAM1, DDIT4, ITGA4, SMPD1, SNORD30, AKR1C3, SLC16A6, MBNL2,
MKKS, TRIB3, CTSG, XRCC2, ITGB1BP1, HLA-J, MSH2, GADD45B, HLA-F, HLA-G, PGM2L1, TNFSF9, SCARNA15, IFIH1, DNAJC11, KIAA0040, GEN1, GPR18, KLHL28, VANGL1, OVGP1, MFGE8, NT5DC2, MIR142, NFKBIB,
ANXA3, HNRNPM, HERPUD1, ATG10, PAX6, SNORA1, PTGER4, IGLL3P, CAMKK2, ZNF594, DSCC1, BTG2, REL, SLA, HLA-C, TASL, PFAS, ATPSCKMT, DNAJB9, ZNF546, PRMT3, TADA2A, LY9, JUNB, BRCA1,
CPT2, SLC3A2, HIRA, MAP7D3, AOX1, STK17A, FAS, CPSF6, RPL22L1, FKBP14, PTK2, IFT88, C22orf46P, NFAT5, HBP1, FERRY3, POLE2, LRP10, SDAD1, PYROXD1, MINAR1, MANBA, MIR17HG, ID2, SNORA2B,
DARS2, PLEKHF2, RARS2, MRPL1, PPIL4, PML, CCDC88C, NDST3, PNRC1, SNORD58A, GKAP1, ABLIM1, POLR3H, XAF1, TFE3, CUL5, B4GALT6, MAT2A, ERMP1, ZNF609, CHD2, DCBLD2, AASS, ZHX2, PRPF38B,
TGS1, DUSP1, EIF1B, ZFP36L1, CRACR2A, SNORD1A, ADGRA3, DENND10, PDRG1, FUS, TOB1, ATP1A3, SERPINH1, NKAPD1, MAGOHB, KNTC1, MXD1, ATXN2L, FITM2, FBRS, NRIP1, IRF2, GPSM2, DNAJB2, MSH5,
RORA, ANKRD36B, DEPP1, CD83, DHCR24, SFXN2, HAUS6, KPNA4, DDHD2, SMARCAD1, CD40LG, ABCB10, LRP12, GRAP2, ZNF717, CSGALNACT2, THNSL1, LOC648987, APLF, APOL6, TRIM4, ZC3H12A, CREBBP, KCTD13, TMEM167B,
ARL4C, RASSF1, PHF1, ACADM, LOC100128288, PECAM1, CCDC125, SYF2, RNF19B, DHRS7, PDSS1, AKAP8L, UQCRB, ZNF287, C9, FASN, CCDC138, KIAA0408, SRR, TSR2, INTS9, ZBTB10, HEATR3, YPEL2, CIRSR,
KRIT1, RAET1E, RYBP, PSAT1, TDG, EEF2K, SRSF3, SNORA8, PET117, DUSP16, ELP1, RGS2, JMY, NFE2L3, PHF21A, ZNF521, SLC25A32, ESRP1, PIM2, WDR4, FTL, ZMYM5, TAL1, NEK3, RASSF2,
PUS7L, MIR15A, NME1, TXLNA, TLCD5, CDKN1B, TIPARP, SCARNA17, SOX4, DET1, PMM2, TRNT1, DCLRE1A, B4GALT4, ACADSB, ERN1, EEF1E1, DCLRE1C, ZWILCH, NFE2L1, HSPA1B, SNORD22, MCM3AP-AS1, SARS1, PXK,
BEND6, YY1AP1, CDKN2AIP, RHOBTB2, SCARNA13, TIPIN, SKP2, DLX2, LPIN1, ENOSF1, GBE1, TBC1D14, NAPEPLD, TRIB2, SNORD68, ICAM2, LY96, PLPP1, H1-6, DRC9, BRF2, SERINC1, FADS2, IGLL1, FDXACB1,
MBLAC2, TMEM67, GIMAP7, PPP6R3, TP53, DHX58, TMEM186, SACS, AMD1, RNASEK, DNA2, ERP44, ACAD9, TRA2B, WIPI1, IL6ST, BLM, INO80, LILRA3, SEH1L, KPNA5, SAMD15, MIPEP, MBTD1, SAMTOR,
CLK3, RRP15, ARPP21, ARSG, MRTO4, ALDH18A1, CBR4, PIGV, ASPM, SRSF1, SESN2, SDF2, MAP3K1, SELENOI, PIGM, WEE1, CCNYL1, GINS1, CCR8, WASHC5, TTC9C, JAML, FOXRED1, CARS1, ATN1,
NFATC2, UBE2H, FAM107B, PUS7, SNHG32, CDKN2C, IPO11, SAT2, HLA-L, H3C7, DNAAF10, SLC25A13, KIF14, LTV1, WASF2, AKR1C2, YPEL5, MTIF3, FANCD2, SNORA22, IARS2, FAR2, UMPS, SCARB2, SLC71A2,
MCOLN1, OTUD1, MIR517C, GCSH, FAM111B, ADCYAP1, IMPA2, SNORA61, ADSS2, DLAT, TEX9, TNKS, PIM1, SLC25A25, SNORD59B, MCAT, FOXRED2, CYP2E1, KCTD18, NEU1, RSRC2, PAGE2, BACH2, SFPQ, SHQ1,
C21orf58, SNORA44, ACAT1, BRIP1, ZNF525, DYNLL1, PHGDH, ZFP36L2, APBB1IP, ITGB3, GIMAP4, GIMAP1, RAB8B, CALCOCO2, CCNG1, KRTAP5-4, MT1H, WNK1, MTSS2, STX5, CCPG1, CNNM2, PIK3IP1, RBL1, PTCH2,
WHAMM, MAP2K6, ZNF596, HMBS, PLAC8, FNIP1, MRPS28, EML5, ZNF780A, LRIG2, NPC2, SNRPA1, MGAT4A, KLHL15, GRINA, UHRF2, IGF2BP3, RAB30, ZNF394, PAK1IP1, ATP9A, MTFMT, GEMIN4, RUVBL1, PLK3
